# CPC002 HA1E 6H-roscovitine-10.0

Organism: Homo sapiens
Source: Enrichr library LINCS L1000 Chem Pert
Set type: genes differentially expressed after treatment with a drug or compound
Resource: https://clue.io/

Up-regulated or higher (110):
ZNF821, AOX1, C2orf72, HHLA1, RBCK1, WASHC4, ALMS1, CDH3, LIMCH1, PATJ, ABCA5, IFT122, IDH3A, WASHC3, APOE, RNH1, TNFAIP8, KBTBD11, PGAM1, CEP76, CCL18, EIF4B, TDRD3, ANK1, CPD,
PROM1, NRXN2, MRPL24, C2CD2L, ECPAS, AKAP9, ITGA8, LAMB4, PRPF18, CTSL, ABHD6, KRIT1, LTBR, CD55, CLCN4, GAPDH, HMBS, TBC1D1, P2RY13, CHRNB3, RB1, ZNF329, SEC23A, KCND3, KRT5,
AFF1, HAVCR1, NR2F6, IVD, DUSP11, EDEM1, OGT, HACL2, ABCA6, P2RY2, BHMT2, C2orf68, AGER, KCNMA1, ZWINT, CCL5, P2RY14, EDEM3, GORASP2, IGSF3, DDX28, GFAP, PPP2R5D, RTN3, JPT2,
HNRNPAB, PGGT1B, DCAF11, MOG, DTNA, AKR1C3, NPAS1, HUNK, HUS1, APOOL, PLCE1, DNASE1L2, AKR1B1, PAX4, COX7C, LGR5, LIG3, ITCH, ALDH6A1, DNTTIP2, KIR3DL1, EFR3B, ITGBL1, LHPP, HSPG2,
NR0B2, CAPG, PLEKHH3, KLHL27, COG2, ENDOU, ELOC, BRD3OS, HMGA2, NR0B1

Down-regulated or lower (68):
- DDX23 (DEAD-box helicase 23)
- CALML5 (calmodulin like 5)
- HEATR1 (HEAT repeat containing 1)
- ACAA2 (acetyl-CoA acyltransferase 2)
- BABAM2 (BRISC and BRCA1 A complex member 2)
- AICDA (activation induced cytidine deaminase)
- SOX11 (SRY-box transcription factor 11)
- NPEPL1 (aminopeptidase like 1)
- NUP62 (nucleoporin 62)
- NENF (neudesin neurotrophic factor)
- CD8B (CD8 subunit beta)
- ATG13 (autophagy related 13)
- GET1 (guided entry of tail-anchored proteins factor 1)
- AMOT (angiomotin)
- ADCY2 (adenylate cyclase 2)
- H2BC8 (H2B clustered histone 8)
- LAGE3 (L antigen family member 3)
- CD7 (CD7 molecule)
- HAX1 (HCLS1 associated protein X-1)
- DYNLL1 (dynein light chain LC8-type 1)
- USP1 (ubiquitin specific peptidase 1)
- KIF20A (kinesin family member 20A)
- CSTF2T (cleavage stimulation factor subunit 2 tau variant)
- RNPS1 (RNA binding protein with serine rich domain 1)
- CREB1 (cAMP responsive element binding protein 1)
- ASGR2 (asialoglycoprotein receptor 2)
- VPS28 (VPS28 subunit of ESCRT-I)
- DSCR4 (Down syndrome critical region 4)
- RFC2 (replication factor C subunit 2)
- CPSF1 (cleavage and polyadenylation specific factor 1)
- AGXT (alanine--glyoxylate aminotransferase)
- ARHGAP25 (Rho GTPase activating protein 25)
- TWF2 (twinfilin actin binding protein 2)
- GTPBP4 (GTP binding protein 4)
- ACVRL1 (activin A receptor like type 1)
- BHMT (betaine--homocysteine S-methyltransferase)
- CD6 (CD6 molecule)
- ABHD5 (abhydrolase domain containing 5, lysophosphatidic acid acyltransferase)
- BBX (BBX high mobility group box domain containing)
- CLXN (calaxin)
- SDHB (succinate dehydrogenase complex iron sulfur subunit B)
- FXR2 (FMR1 autosomal homolog 2)
- CMKLR1 (chemerin chemokine-like receptor 1)
- FAM215A (family with sequence similarity 215 member A)
- GM2A (ganglioside GM2 activator)
- YJU2 (YJU2 splicing factor homolog)
- CHIC2 (cysteine rich hydrophobic domain 2)
- FN1 (fibronectin 1)
- CSGALNACT2 (chondroitin sulfate N-acetylgalactosaminyltransferase 2)
- ATF7IP (activating transcription factor 7 interacting protein)
- FFAR2 (free fatty acid receptor 2)
- CCT8L2 (chaperonin containing TCP1 subunit 8 like 2)
- MMP1 (matrix metallopeptidase 1)
- FOXG1 (forkhead box G1)
- ESRRA (estrogen related receptor alpha)
- LYRM1 (LYR motif containing 1)
- NIT1 (nitrilase 1)
- ATP2C1 (ATPase secretory pathway Ca2+ transporting 1)
- APOC4 (apolipoprotein C4)
- RPL39L (ribosomal protein L39 like)
- PPIG (peptidylprolyl isomerase G)
- COPS8 (COP9 signalosome subunit 8)
- ASAP3 (ArfGAP with SH3 domain, ankyrin repeat and PH domain 3)
- CROCC (ciliary rootlet coiled-coil, rootletin)
- MVB12B (multivesicular body subunit 12B)
- STK25 (serine/threonine kinase 25)
- PSMB10 (proteasome 20S subunit beta 10)
- TSPAN3 (tetraspanin 3)
